Gene list: CPC006 A673 6H-tgx-115-160.0
Species: Homo sapiens
Database: Enrichr library LINCS L1000 Chem Pert
Set type: genes differentially expressed after treatment with a drug or compound
Resource: https://clue.io/

Up-regulated or higher (66):
- AAK1 (AP2 associated kinase 1)
- AAMDC (adipogenesis associated Mth938 domain containing)
- AGAP2 (ArfGAP with GTPase domain, ankyrin repeat and PH domain 2)
- AHCYL1 (adenosylhomocysteinase like 1)
- AK2 (adenylate kinase 2)
- ALDH1A2 (aldehyde dehydrogenase 1 family member A2)
- ALPG (alkaline phosphatase, germ cell)
- ARID4B (AT-rich interaction domain 4B)
- ASMTL (acetylserotonin O-methyltransferase like)
- ATAD2 (ATPase family AAA domain containing 2)
- ATP2B3 (ATPase plasma membrane Ca2+ transporting 3)
- ATP9A (ATPase phospholipid transporting 9A)
- BIRC2 (baculoviral IAP repeat containing 2)
- BLOC1S1 (biogenesis of lysosomal organelles complex 1 subunit 1)
- BNIP3L (BCL2 interacting protein 3 like)
- CALM1 (calmodulin 1)
- CBLL1 (Cbl proto-oncogene like 1)
- CCNB1 (cyclin B1)
- CD4 (CD4 molecule)
- CD63 (CD63 molecule)
- CDK10 (cyclin dependent kinase 10)
- CEP68 (centrosomal protein 68)
- CETN1 (centrin 1)
- CLEC4A (C-type lectin domain family 4 member A)
- COQ8A (coenzyme Q8A)
- CREB3L1 (cAMP responsive element binding protein 3 like 1)
- CRTC1 (CREB regulated transcription coactivator 1)
- CRYZ (crystallin zeta)
- CSNK1A1 (casein kinase 1 alpha 1)
- CYLD (CYLD lysine 63 deubiquitinase)
- DACT1 (dishevelled binding antagonist of beta catenin 1)
- DNTTIP2 (deoxynucleotidyltransferase terminal interacting protein 2)
- DSTNP2 (DSTN pseudogene 2)
- DTX2 (deltex E3 ubiquitin ligase 2)
- DUSP7 (dual specificity phosphatase 7)
- ECEL1 (endothelin converting enzyme like 1)
- EDA (ectodysplasin A)
- EGFR (epidermal growth factor receptor)
- EIF4B (eukaryotic translation initiation factor 4B)
- EPS15 (epidermal growth factor receptor pathway substrate 15)
- EPS8L2 (EPS8 signaling adaptor L2)
- FBL (fibrillarin rRNA 2'-O-methyltransferase)
- FBXO24 (F-box protein 24)
- FMO2 (flavin containing dimethylaniline monoxygenase 2)
- GNAI2 (G protein subunit alpha i2)
- GPER1 (G protein-coupled estrogen receptor 1)
- HCRTR2 (hypocretin receptor 2)
- HDGFL3 (HDGF like 3)
- HESX1 (HESX homeobox 1)
- HEY1 (hes related family bHLH transcription factor with YRPW motif 1)
- HK1 (hexokinase 1)
- HTT (huntingtin)
- KAT8 (lysine acetyltransferase 8)
- KIAA0753 (KIAA0753)
- LHX1 (LIM homeobox 1)
- MIA2 (MIA SH3 domain ER export factor 2)
- MKNK1 (MAPK interacting serine/threonine kinase 1)
- NPM1 (nucleophosmin 1)
- NR1H2 (nuclear receptor subfamily 1 group H member 2)
- OXA1L (OXA1L mitochondrial inner membrane insertase)
- QTMAN (queuosine-tRNA mannosyltransferase)
- REEP4 (receptor accessory protein 4)
- STX1A (syntaxin 1A)
- WNT7A (Wnt family member 7A)
- WSB2 (WD repeat and SOCS box containing 2)
- YBX3 (Y-box binding protein 3)

Down-regulated or lower (84):
PPP1CA, CORIN, GOLGA2, GYG2, SH3BP5, NPAS1, DYNLL1, RFX5, DPF2, CLN3, KCNK5, DGKG, LDB3, AGFG2, KCTD14, ATP2B1, C14orf93, NPBWR2, CA6, ATP6V1E1, KLHL21, ALDH9A1, HRH3, ANKRD12, GP2,
NPC1, LAMB4, PRSS23, KHDRBS3, ENDOU, PRY, PNLIPRP2, CYLD, CYP1A1, GRIA3, PRR14L, KCNJ12, ATXN10, CLEC1B, CTNNAL1, IL13RA1, DSP, CTSE, CD81, TBC1D1, NR0B2, CEP290, MELK, EP300, ABCE1,
MAU2, PIN1P1, JMJD7, ANKRA2, LPGAT1, DAP, EBLN2, DPP6, NPAT, ACOT7, AASS, HOMER3, SRCAP, CLEC16A, NRP2, ATP2A3, ARHGAP22, TMT1A, POLG2, HNRNPL, ELAVL4, FKBP4, SESN1, ALDOA, PTPRJ,
ARHGAP19, RAB27A, EED, MRPL19, CAPG, ELK4, KAT7, NR0B1, CCL18
